Crizotinib (hydrochloride)_H4
Homo sapiens, Harmonizome dataset Tahoe Therapeutics Tahoe 100M Perturbation Atlas

Crizotinib (hydrochloride) perturbation in H4 cell line (Tahoe Therapeutics)

Set type: drug perturbation
Association: gene-drug perturbation associations by differential expression of gene following drug perturbation
Measurement: gene expression by RNA-seq

Increased expression (100):
COL6A3 VIM AKAP12 CANX HSP90AB1 CALR HSP90B1 MYH9 HSPA5 FLNA PABPC1 HNRNPA1 MACF1 PGK1 STC1 INHBA PLOD2 FN1 PDIA4 BACE2 P4HA1 APP EXT1 MT2A MAD1L1
COPA ARHGEF2 HDAC9 PPP1R15A COL5A1 HSPA8 KCNMA1 TLN1 PLEC RABGEF1 P4HA2 BNIP3L RPL13A NFE2L1 SAMD4A CTNND1 GOLGA3 PHF3 LRRFIP1 NPM1 RPL27A HDLBP SUPT5H ERRFI1 TMF1
LOXL2 PALM2AKAP2 SUCO SPTBN1 HYOU1 IGFBP5 RPS4X UBC ELP2 LAMC1 GPR107 ZNF146 GOLGA4 CALU PIK3C2A CDPF1 FNIP1 COPB1 PMM2 ZCCHC7 DOCK5 LDHA EIF4B SEC23A ZKSCAN1
P4HB CD109 EEF2 DGKD HUWE1 RARS1 HOOK2 TPM3 CCDC47 ZNF395 TNNC1 ZC3H11A RLIM DYNC1H1 PLAUR LIMS1 GDF15 SUPT6H DSCAM TNRC18 MCL1 ARL6IP1 SERPINE1 HELZ ARIH1

Decreased expression (100):
- GAPDH (glyceraldehyde-3-phosphate dehydrogenase)
- NALF1 (NALCN channel auxiliary factor 1)
- FTL (ferritin light chain)
- SLC7A11 (solute carrier family 7 member 11)
- EGR1 (early growth response 1)
- NAMPT (nicotinamide phosphoribosyltransferase)
- GLIS3 (GLIS family zinc finger 3)
- POTEF (POTE ankyrin domain family member F)
- PDE4D (phosphodiesterase 4D)
- NLGN1 (neuroligin 1)
- CXCL8 (C-X-C motif chemokine ligand 8)
- CD44 (CD44 molecule (IN blood group))
- GRB10 (growth factor receptor bound protein 10)
- FNDC3B (fibronectin type III domain containing 3B)
- TMSB10 (thymosin beta 10)
- SEMA3A (semaphorin 3A)
- RPS6 (ribosomal protein S6)
- MAP1B (microtubule associated protein 1B)
- OSMR (oncostatin M receptor)
- SLC38A2 (solute carrier family 38 member 2)
- PHLDA1 (pleckstrin homology like domain family A member 1)
- GPC6 (glypican 6)
- RTN4 (reticulon 4)
- HIBADH (3-hydroxyisobutyrate dehydrogenase)
- SLC7A5 (solute carrier family 7 member 5)
- SMC4 (structural maintenance of chromosomes 4)
- ATXN1 (ataxin 1)
- ZC3HAV1 (zinc finger CCCH-type containing, antiviral 1)
- GLS2 (glutaminase 2)
- PTK2 (protein tyrosine kinase 2)
- TIMP3 (TIMP metallopeptidase inhibitor 3)
- KTN1 (kinectin 1)
- AHR (aryl hydrocarbon receptor)
- IL6ST (interleukin 6 cytokine family signal transducer)
- IER3 (immediate early response 3)
- KMT2E (lysine methyltransferase 2E (inactive))
- LUC7L3 (LUC7 like 3 pre-mRNA splicing factor)
- EIF4G2 (eukaryotic translation initiation factor 4 gamma 2)
- SMURF2 (SMAD specific E3 ubiquitin protein ligase 2)
- ANXA2 (annexin A2)
- HSP90AA1 (heat shock protein 90 alpha family class A member 1)
- TAX1BP1 (Tax1 binding protein 1)
- PDIA3 (protein disulfide isomerase family A member 3)
- FBXO11 (F-box protein 11)
- TAPBP (TAP binding protein)
- PHIP (PHIP subunit of CUL4-Ring ligase complex)
- SH3KBP1 (SH3 domain containing kinase binding protein 1)
- CBX3 (chromobox 3)
- HMGA1 (high mobility group AT-hook 1)
- TXNRD1 (thioredoxin reductase 1)
- RPL35A (ribosomal protein L35a)
- CADM1 (cell adhesion molecule 1)
- MBD5 (methyl-CpG binding domain protein 5)
- PKM (pyruvate kinase M1/2)
- SEPTIN7 (septin 7)
- SIPA1L1 (signal induced proliferation associated 1 like 1)
- MKLN1 (muskelin 1)
- MAP3K2 (mitogen-activated protein kinase kinase kinase 2)
- TUSC3 (tumor suppressor candidate 3)
- GARS1 (glycyl-tRNA synthetase 1)
- ALPK1 (alpha kinase 1)
- BZW2 (basic leucine zipper and W2 domains 2)
- TENM3 (teneurin transmembrane protein 3)
- PTPRD (protein tyrosine phosphatase receptor type D)
- KPNA4 (karyopherin subunit alpha 4)
- SDK1 (sidekick cell adhesion molecule 1)
- RPL28 (ribosomal protein L28)
- WSB1 (WD repeat and SOCS box containing 1)
- MARCKS (myristoylated alanine rich protein kinase C substrate)
- SENP6 (SUMO specific peptidase 6)
- LOX (lysyl oxidase)
- RBMS1 (RNA binding motif single stranded interacting protein 1)
- PARP14 (poly(ADP-ribose) polymerase family member 14)
- ASTN2 (astrotactin 2)
- SRPK2 (SRSF protein kinase 2)
- FBXL17 (F-box and leucine rich repeat protein 17)
- ANKRD11 (ankyrin repeat domain 11)
- IMMP2L (inner mitochondrial membrane peptidase subunit 2)
- DLG1 (discs large MAGUK scaffold protein 1)
- EYA4 (EYA transcriptional coactivator and phosphatase 4)
- JMJD1C (jumonji domain containing 1C)
- ZSWIM6 (zinc finger SWIM-type containing 6)
- GPHN (gephyrin)
- TENT4A (terminal nucleotidyltransferase 4A)
- CCNL1 (cyclin L1)
- ATF7IP (activating transcription factor 7 interacting protein)
- RICTOR (RPTOR independent companion of MTOR complex 2)
- CENPE (centromere protein E)
- RPL30 (ribosomal protein L30)
- PCNX1 (pecanex 1)
- RUNX1 (RUNX family transcription factor 1)
- RPS19 (ribosomal protein S19)
- HIF1A (hypoxia inducible factor 1 subunit alpha)
- TMOD3 (tropomodulin 3)
- FOSL1 (FOS like 1, AP-1 transcription factor subunit)
- CUX1 (cut like homeobox 1)
- RPS20 (ribosomal protein S20)
- LPP (LIM domain containing preferred translocation partner in lipoma)
- CREB3L2 (cAMP responsive element binding protein 3 like 2)
- TPST1 (tyrosylprotein sulfotransferase 1)
